Experiment: PRRX1 SIRNA MDAMB231 HUMAN GSE79586 RNASEQ UP
Species: Homo sapiens
Database: ChEA3 benchmark signatures
Content: genes that go up after a single transcription factor is knocked out, knocked down or overexpressed (GEO study)

Genes (352):
ABCA1, ABCE1, ABLIM1, ACSL4, ACSL5, ACTB, ACTG1, ACTR3, ADAM19, ADAMTS15, ADAR, ADGRE5, ADGRF5, AFAP1, AGPAT3, AHNAK2, ANKRD52, ANTXR2, ANXA1, ANXA2, ANXA5, ANXA6, AP2A1, AP2B1, AP2S1,
AREG, ARF1, ARF3, ARF6, ARHGDIA, ATP1A1, ATP5F1A, ATP5F1B, ATXN7L3B, AVL9, B2M, B4GALT5, BAK1, BCL2L1, BIRC3, BLTP2, BTN3A3, CACUL1, CALM1, CALM2, CAP1, CAPN2, CAPRIN1, CAPZA1, CAPZB,
CCND1, CCND3, CCT2, CCT3, CCT5, CCT6A, CD59, CD74, CD9, CDC42, CDCP1, CDKN1A, CHD4, CLIC1, CLTC, COL5A1, COLGALT1, COPZ1, CSDE1, CSE1L, CSF1, CSNK1A1, CST1, CST3, CTNNA1,
CTNNB1, CTNND1, CYP51A1, DAB2IP, DCAF7, DCP2, DDX5, DHCR24, DHCR7, DLG5, DLGAP5, DNAJB6, DNMBP, DPYSL2, DSP, DSTN, DUSP4, DUSP5, DUSP6, DYNC1H1, ECE1, EEF1A1, EEF1G, EEF2, EFHD2,
EHD1, EIF1AX, EIF3E, EIF3M, EIF4A1, EIF4B, EIF4G1, EIF4G2, EIF5A, ELOVL1, EMP1, ENDOD1, EPHA2, ERRFI1, F2RL1, FADS2, FAT1, FDFT1, FDPS, FKBP1A, FLNB, FNDC3A, FTH1, G3BP2, GABARAP,
GALNT10, GMFB, GNAI2, GNB1, GOLM1, GPX1, GPX3, GSN, GSTO1, H3-3A, HIPK2, HIPK3, HLA-A, HLA-B, HLA-C, HLA-DPA1, HLA-DPB1, HLA-DRA, HLA-DRB1, HMGA1, HMGCR, HMGCS1, HNRNPA1, HNRNPA2B1, HNRNPC,
HOMER2, HSP90AA1, HSPA4, HSPA8, HSPH1, IDI1, IDS, IER3, IGF2R, IGFBP4, ITGA5, ITGA6, ITGB1, JARID2, JPT1, JUP, KCTD20, KLHDC3, KRT8, KRT80, LAMA5, LAPTM4B, LASP1, LDHB, LDLR,
LGALS3BP, LITAF, LMNA, LSS, MAP1B, MAP4K4, MAPK6, MAPRE1, MARCKSL1, MCFD2, MICAL2, MKNK2, MMP14, MORF4L1, MPZL1, MRFAP1, MSMO1, MT-ATP6, MT-CO1, MT-CO2, MT-CO3, MT-CYB, MT-ND2, MT-ND3, MT-ND4,
MT-ND5, MTMR2, MTPN, MTRNR2L1, MTRNR2L12, MTRNR2L8, MYL6, NACA, NIBAN2, NMT1, NPM1, NRBP1, NRP1, NUCKS1, NUCLEOLIN, OGDH, PABPC1, PAFAH1B2, PBXIP1, PHC2, PHLDA1, PLAT, POLR1G, PPIA, PPP1R18,
PPP2R1A, PRDX3, PRPF8, PRRC2B, PSMA6, PSMB2, PTBP3, PTGES3, PTPN14, PTPRJ, PXDN, PYGB, RAB5B, RACK1, RAN, RBFOX2, RDH11, REEP3, RHOA, RHOC, RNF11, RPL12, RPL18A, RPL21, RPL27,
RPL27A, RPL30, RPL32, RPL35A, RPL36, RPL4, RPL41, RPL5, RPL6, RPL8, RPL9P8, RPLP0, RPS13, RPS15A, RPS20, RPS21, RPS24, RPS25, RPS27, RPS3, RPS3A, RPS4X, RPS6, RPSA, RSL24D1,
S100A6, SAA1, SAMHD1, SCGB1D1, SEMA7A, SEPTIN6, SERBP1, SERPINA1, SERPINH1, SET, SFXN1, SGPL1, SH2B3, SH3PXD2A, SHISA5, SLC20A1, SLC22A5, SLC25A3, SLC25A5, SLC35E2B, SLC6A6, SLC9A7, SMARCA4, SMARCA5, SMURF2,
SNX6, SOX4, SPINT2, SPRY4, SQSTM1, SREBF2, SRP14, SSH1, SSRP1, STAT3, STK40, SVIL, SYNGR2, TAGLN2, TAPBP, TFRC, TGFBR1, TGM2, THBD, TIMP2, TMBIM6, TMSB10, TMSB4X, TNFRSF10B, TNFRSF21,
TOMM20, TOP1, TPM3, TPT1, TRIB2, TRIM44, TSC22D1, TUBA1A, TUBB3, TXNIP, TXNRD1, UBC, UBE2V1, UBE3C, USP22, WBP2, WDR1, WDR82P1, WLS, XRCC5, YBX1, YOD1, YWHAB, YWHAE, YWHAG,
ZFAND5, ZMIZ1
